Dexchlorpheniramine-3 mg/kg in Water-Rat-Heart-5d
Rattus norvegicus, Enrichr library DrugMatrix

Set type: genes differentially expressed in rat or human cells and tissues after a compound
Resource: https://ntp.niehs.nih.gov/drugmatrix/

Up-regulated or higher (310):
Acat1, Ackr3, Acp6, Acta1, Acta2, Adam15, Adamts1, Adprhl1, Auh, Agrn, Akr1b1, Akt2, Alas1, Aldh6a1, Ammecr1l, Ankmy2, Ankrd10, Anp32e, Anpep, Anxa5, Apbb2, Arf4, Arl8b, Armcx3, Asic3,
Atf3, Atp5f1d, Atp5mc3, Bola3, Brd2, Bsg, Btg2, Bzw2, C13h1orf115, C7h8orf82, Ca14, Calm3, Camk1, Camk2n1, Casq2, Cav1, Cbx5, Ccdc47, Ccn2, Cd48, Cdc5l, Cebpd, Ckm, Clic2, Clic5,
Cltc, Cog2, Col4a1, Col4a5, Col6a3, Coq10a, Cox18, Cox5a, Cox6a2, Cox7a2l, Cox7b, Cox8b, Cpeb4, Cpt1a, Cryab, Cs, Csrp3, Ctbp1, Ctdsp1, Cxxc5, Cyb5a, Cycs, Cyp51, Ddit4l, Ddx27,
Dennd5a, Depp1, Dnaaf9, Dnlz, Dusp5, Dusp8, Dynll1, Dyrk2, Eef1b2, Efnb3, Efr3a, Egln3, Egr1, Eif3h, Eif4e, Enc1, Ercc3, Esam, Etf1, Fabp4, Fam111a, Fat1, Fblim1, Fgf9, Fhl1,
Fkbp1a, Flna, Fos, Fth1, Fxr2, G0s2, Gadd45a, Gclm, Gpc1, Gripap1, Grpel1, Gsta2, Habp4, Hacd1, Hadh, Hcfc1r1, Hdgfl2, HIAT1, Higd2a, Hk1, Hltf, Hmg20b, Hnrnpf, Hspa8, Hspb8,
Hspe1, Ifrd1, Ing4, Inpp5a, Isyna1, Itgb1bp2, Jun, Junb, Kcnj8, Kcnk3, Kgd4, Klf4, Pnp, Lamp1, Lamtor4, Larp4b, Ldhal1, Ldhb, Lmod2, LOC100125365, LOC100910973, Lrp1, Lsm14a, Ltbp4, Luc7l2,
Maf1, Map1a, Mavs, Mbd3, Mbtps1, Mcee, Med10, Med20, Mfap5, Mfn2, Mif, Mllt6, Mmp2, Mpc1, Mrpl14, Mrpl16, Mrpl18, Mrpl4, Mrpl41, Mrps25, Mtor, Mtx2, Myadm, Myl3, Ndrg4,
Ndufa10l1, Ndufa3, Ndufb10, Ndufb5, Ndufv2, Nedd8, Nfib, Nme1, Npm1, Nrbp1, Nrep, Park7, Pcbp1, Pcdh19, Pdk4, Pdlim3, Penk, Per1, Pfkm, Pgm1, Phb2, Phlda1, Phpt1, Plin3, Pln,
Plxnb1, Plxnd1, Pmp22, Pnrc1, Pofut2, Popdc1, Ppif, Ppm1a, Ppp1ca, Ppp1cb, Ppp2ca, Ppp2r5c, Prdx1, Prdx2, Psma1, Psmb10, Psmb3, Psmb7, Ptgfrn, Ptgr2, Ptp4a3, Pyroxd2, Rab5if, Rcan2, RGD1561117,
Rgs2, Rhoc, Rilpl2, Rnasek, Rnf10, Rnpep, Rock2, Rpl12, Rpl23, Rpl39, Rps15, Rrad, RT1-DMb, Rtl8a, Schip1, Scn7a, Sdcbp, Sec11a, Selenof, Selenop, Serf2, Sgcb, Sik1, Slc12a7, Slc35f5,
Slc6a8, Son, Sorbs1, Sorbs2, Sparcl1, Spred2, Srsf5, Ssr2, Stard7, Tagln, Tagln2, Tarbp2, Tbc1d2b, Tbca, Tfrc, Tgm2, Tie1, Timm10, Timm13, Timm23, Tmem134, Tmem14c, Tmem256, Tnfsf12, Tnni3,
Tns1, Tomm22, Top1, Tp53i11, Tpm4, Trappc1, Trim63, Tsc22d1, Tsen34, Ttn, Tuba1b, Tubb4b, Tubb5, Txnip, Tyrobp, Ubqln4, Ubr5, Unc5a, Uqcrc2, Uqcrh, Usf2, Usp8, Vamp5, Vdac3, Vegfa,
Vim, Wdr83os, Wls, Wsb2, Xirp1, Xpo1, Ywhah, Zfand6, Zfp36, Zfp36l1

Down-regulated or lower (290):
Doc2g, Pacc1, Ppp1r18, Arl6ip5, Tacr1, S100a16, RGD1561181, Esd, Pecr, Sike1, Naxe, Csnk1d, Nptxr, Ldb3, LOC685548, Kansl2, Txlnb, Eef1g, Iqsec2, Hrg, Tle5, Fhl2, Urod, Zfp330, Sdhd,
Pfdn2, Mrpl11, Rps11, Zeb1, Sparc, Qki, Sln, Wbp1l, Rbm18, Gstp1, Samm50, Ube2j2, Dst, Ldaf1, Fam120a, Nexn, Tceal8, Inhbe, Cavin1, Dynlt3, Bri3, Rpl32, Sh3bgr, Cyb5b, Emc2,
Akap17a, Dnaja2, Acy1, G3bp2, Hspb6, Hmgb1, Rbpms2, Sub1, Rack1, Ccnd2, Cisd1, Cmtr1, Pcca, Bach1, Macrod1, Bfar, Laptm4b, Vdac2, Coa5, Ip6k1, Lcp1, Rab6a, Acox1, Acyp1, Amfr,
Idh3g, Cyrib, Btbd1, Oas1k, Pklr, Snx5, Acaa2, Gja1, Tfam, Ucp2, Cul3, Ugp2, Lmcd1, Mgp, Cbr4, Clpx, Capn15, C1qbp, Acadl, Clu, Cited4, Sarnp, Akt1, Pcsk7, Ldha,
Rps17, Hadhb, Msl2, Pttg1ip, Igfbp6, Retsat, Gbe1, Ccni, Cox14, Selenow, Ube2z, Adamtsl4, Suclg1, Obscn, Pts, Stat3, Arhgap21, Pdia3, Rps6kb1, Nedd4, Iftap, Immt, Vwf, Popdc2, Mmp14,
Atp5po, Mgat3, Nap1l4, C18h18orf32, Snw1, Atp5f1c, Hdip1, Aifm1, Kiaa1191, Sesn1, Mybpc3, Guk1, Ybx3, Ntmt1, Nit2, Atp5mc2, Slc45a4, Zbtb7a, Ube2b, Ndufb11, Phlda3, Chpt1, Psenen, Arid2, Trim72,
Nisch, Rpl29, Hmga2, Ndufs7, Mtch2, Swi5, Mylk3, Fbxw5, Acss2, Plekhf1, Nudt3, Lrrfip1, Dek, Ccz1, Ube2f, Nnt, Gpcpd1, Cops4, Tpd52l1, Eif3g, Actn2, Atp2b1, Irf7, Dnpep, Hprt1,
Rangrf, Napa, Nit1, Echdc2, Coq3, Slc25a3, Man1c1, Dusp3, Tmem38a, Rps20, Ybx1, Mlycd, Pnpla2, Tmem11, Ltap1, Spink8, Jtb, Ibsp, Rhot1, Chst10, Tspan3, Anapc5, Ndufaf8, Pgam1, Mrps16,
Ephx2, Araf, Rps7-ps20, Psme1, Pxmp4, Mrpl28, Atp5pb, Psma6, Acadm, Fam174a, Atp5mc1, Fech, Mtus1, Tmem50b, Cpt1b, Ivd, Mrps7, Wdr1, Tpm1, Itga7, Crat, Pfdn5, Rpl6, Rps3a, Sulf2,
Smad5, Sms, Palm2akap2, Psmb4, Echs1, Tpm2, Glul, Cdc42, Fam162a, Cops9, Tprg1l, Dsp, Kat2b, Armc1, Slc25a4, Dlc1, Psmc1, Commd8, Rps19, Sert1, Rpl10, Lyz2, Glod5, Pitpnb, Tjp1,
Src, Mrfap1, Hbs1l, Pdk2, Grn, Ndufb7, Etfb, Slc6a18, Btf3, Kcnt1, Dhrs11, Ppa1, Smpd1, Hspa5, Cavin3, Arl2bp, Eln, Rbbp7, Slc4a3, Psma5, Lage3, Arhgap18, Ndufa5, Nme2, Ptpa,
Mrpl15, Pgk1, Vps51, Nudt7, Isg20l1, Cd1d1, Hrc, Actr10, Pxmp2, Rab28, Dram2, Babam2, Irf2bpl, Adora3, Kmt2b
